CDK19 KNOCKDOWN HUMAN GSE32108 SAMPLE 1927
Homo sapiens, KEA3, kinase perturbations GEO library

Content: genes that change after a single kinase is perturbed (GEO study)

Genes (230):
ACAT1, ACAT2, ACTN4, ADIPOR1, AHRR, ALDOC, ALYREF, ANLN, ANP32B, AQP3, ARHGDIB, ARPC1B, ASS1, ATF4, ATP1B3, ATP5ME, BSG, CALR, CAPG, CASP9, CCN5, CD55, CD83, CDC20, CDC25B,
CDCA5, CDK2AP1, CENPA, CES1, CGA, CKS1B, COPRS, CRIP1, CTH, CUL4A, CYP51A1, DBI, DCAF6, DDIT4, DLGAP5, DNAJB11, DUSP2, DYNLT3, EEF1A1, EEF1A1P9, EEF1A2, EEF1B2, EEF1D, EEF2, EIF4A2,
EIF4A3, EMP3, ERO1A, ERP29, FAM162A, FBL, FDPS, FLNA, FSTL3, FTH1, FTH1P5, GAGE12C, GAGE12I, GAGE8, GANAB, GAPDH, GMNN, GNL3, H1-10, H19, H2BC12, H2BC12L, H4C3, HDAC2, HDGF,
HMGA1, HMGB1, HMGCS1, HMGN1, HNRNPA1, HNRNPA1P10, HNRNPA3, HNRNPH3, HNRNPUL1, HSP90B1, HSPB1, IARS2, ID1, ID3, IDI1, KDELR3, KIF20A, KLF4, KRT17, LCN15, LDHA, LINC00473, LPCAT1, LY6E, MACROD1,
MCM3, MCM7, MCUR1, MIR1244-3, MLF2, MN1, MRPS21, MSMO1, MSN, MT-ATP6, MT-CO1, MT-CO2, MT-ND2, MT-ND3, MT-ND4, MXI1, MYBL2, NDRG1, NDUFA1, NDUFS6, NHP2, NOP53, NPC2, NPR3, NUCB1,
NUP93, OPN3, PCSK9, PDHB, PET100, PFDN2, PFKM, PIM3, PKD1P1, PKMYT1, PLAC8, PLIN3, PLK1, PPDPF, PPP1CB, PPP1CC, PRC1, PRDX5, PRPS1, PRR11, PRSS21, PTGES3, PTMA, PTMAP5, PTP4A1,
PTTG1, RABGGTB, RAD51AP1, RAN, RCN2, RGS2, RPF2, RPL11, RPL12, RPL13A, RPL14, RPL21, RPL22, RPL22L1, RPL23A, RPL27A, RPL3, RPL34, RPL35A, RPL36A, RPL37, RPL39, RPL4, RPL41, RPL5,
RPL8, RPLP0P6, RPLP1, RPS13, RPS17, RPS18, RPS2, RPS20, RPS23, RPS24, RPS25, RPS27, RPS29, RPS3, RPS4X, RPS7, RTL8C, RTRAF, S100P, SAPCD2, SCD, SDHA, SDHAP1, SETP4, SGK1,
SHLD2, SIK1, SLC16A6, SLC25A6, SLF1, SLIRP, SMS, SNHG19, SNHG6, SNRPD3, SNRPF, SPAG5, SRP14, SSRP1, SUMO3, TKT, TMEM147, TOP2A, TPX2, TRIM28, TRIM29, TRIP13, TUBA1B, UBE2C, UGDH,
UQCRC2, VWA5A, YBX1, YWHAE, ZNF580
